Gene set: Differentially Expressed Genes In iPSCs From HD Patient Vs Control PMID30713489
Species: Mus musculus
Database: Enrichr library HDSigDB Mouse 2021
Study: PMID:30713489
Set type: gene signatures collected for Huntington's disease research
Resource: https://www.hdinhd.org/

Genes (77):
- Ackr3 (atypical chemokine receptor 3)
- Acsm3 (acyl-CoA synthetase medium-chain family member 3)
- Acta1 (actin alpha 1, skeletal muscle)
- Alg10 (ALG10 alpha-1,2-glucosyltransferase)
- Arhgap8 (Rho GTPase activating protein 8)
- Atp10b (ATPase, class V, type 10B)
- Atp12a (ATPase, H+/K+ transporting, nongastric, alpha polypeptide)
- Atp8b3 (ATPase, class I, type 8B, member 3)
- Bbs2 (Bardet-Biedl syndrome 2)
- Bid (BH3 interacting domain death agonist)
- C3 (complement component 3)
- Cbs (cystathionine beta-synthase)
- Cdc42ep5 (CDC42 effector protein 5)
- Cep112 (centrosomal protein 112)
- Cntnap3 (contactin associated protein-like 3)
- Dbx2 (developing brain homeobox 2)
- Dpysl4 (dihydropyrimidinase-like 4)
- Efcab3 (EF-hand calcium binding domain 3)
- Elavl4 (ELAV like RNA binding protein 4)
- Fam107a (family with sequence similarity 107, member A)
- Fam72a (family with sequence similarity 72, member A)
- Flrt2 (fibronectin leucine rich transmembrane protein 2)
- Golga2 (golgin A2)
- Grtp1 (GH regulated TBC protein 1)
- Gstm2 (glutathione S-transferase, mu 2)
- Gstm7 (glutathione S-transferase, mu 7)
- Hsh2d (hematopoietic SH2 domain containing)
- Htr7 (5-hydroxytryptamine (serotonin) receptor 7)
- Ifih1 (interferon induced with helicase C domain 1)
- Irf2 (interferon regulatory factor 2)
- Kcnma1 (potassium large conductance calcium-activated channel, subfamily M, alpha member 1)
- Klk5 (kallikrein related-peptidase 5)
- Mars2 (methionine-tRNA synthetase 2 (mitochondrial))
- Matn2 (matrilin 2)
- Meiob (meiosis specific with OB domains)
- mt-Nd3 (NADH dehydrogenase 3, mitochondrial)
- Mxra8 (matrix-remodelling associated 8)
- Nanog (Nanog homeobox)
- Ndfip1 (Nedd4 family interacting protein 1)
- Noxa1 (NADPH oxidase activator 1)
- Nt5c3b (5'-nucleotidase, cytosolic IIIB)
- Ooep (oocyte expressed protein)
- Otof (otoferlin)
- Otogl (otogelin-like)
- Parp12 (poly (ADP-ribose) polymerase family, member 12)
- Pi15 (peptidase inhibitor 15)
- Pik3r1 (phosphoinositide-3-kinase regulatory subunit 1)
- Pitrm1 (pitrilysin metallepetidase 1)
- Plcb1 (phospholipase C, beta 1)
- Pou6f2 (POU domain, class 6, transcription factor 2)
- Ppp1r17 (protein phosphatase 1, regulatory subunit 17)
- Prkn (parkin RBR E3 ubiquitin protein ligase)
- Rdm1 (RAD52 motif 1)
- Rftn2 (raftlin family member 2)
- Samd15 (sterile alpha motif domain containing 15)
- Slc24a3 (solute carrier family 24 (sodium/potassium/calcium exchanger), member 3)
- Slc5a6 (solute carrier family 5 (sodium-dependent vitamin transporter), member 6)
- Smim24 (small integral membrane protein 24)
- Snhg7 (small nucleolar RNA host gene 7)
- Susd5 (sushi domain containing 5)
- Tgfbi (transforming growth factor, beta induced)
- Thnsl2 (threonine synthase-like 2 (bacterial))
- Tmem132c (transmembrane protein 132C)
- Tmem132d (transmembrane protein 132D)
- Tmem220 (transmembrane protein 220)
- Toe1 (target of EGR1, member 1 (nuclear))
- Trim69 (tripartite motif-containing 69)
- Trpv4 (transient receptor potential cation channel, subfamily V, member 4)
- U2af1 (U2 small nuclear ribonucleoprotein auxiliary factor (U2AF) 1)
- Vldlr (very low density lipoprotein receptor)
- Wdr72 (WD repeat domain 72)
- Xdh (xanthine dehydrogenase)
- Xrra1 (X-ray radiation resistance associated 1)
- Zc3h6 (zinc finger CCCH type containing 6)
- Zfhx4 (zinc finger homeodomain 4)
- Zfp30 (zinc finger protein 30)
- Zp3 (zona pellucida glycoprotein 3)
